# GSE100217 2 V 0 ETHANOL MOUSE

Organism: Mus musculus
Source: Enrichr library RummaGEO DrugPerturbations 2025
Set type: genes differentially expressed after treatment with a drug or compound
Resource: https://rummageo.com/

Up-regulated or higher (128):
Paxbp1, Golga4, Dnm1, Cd4, Fcho1, Cfap65, Col24a1, Col7a1, Mink1, Myo9b, Gigyf1, Tle2, Tnk2, Akap8l, Cmip, Cep250, Col11a2, Rgs11, Lrrc45, Col5a1, Ovgp1, Clasrp, Stag3, Tmem145, Ryr3,
Scrib, Ahnak2, Map4k2, Arglu1, Crocc2, Plekhn1, Leng8, Vwa5b2, Pfkp, Ankrd16, Nrbp2, Zcchc7, Trank1, Obscn, Kcnt1, Szt2, Wipf3, Luc7l3, Muc3a, Ttr, Sptbn4, Srrm2, Fbf1, Mamdc4, Arhgef1,
Slc25a42, Srek1, Dscaml1, Fam193b, Flnb, L3mbtl1, Plekhg4, Supt20, Sap25, Catsperg2, Srcap, Zfr2, Otof, Ypel4, Rxfp1, Shfl, Inf2, Bicdl1, Coro6, Spaca6, Kctd13, Scn4b, Ahi1, Dot1l, Cacna1h,
Mbd6, Robo3, Flna, Snrnp70, Sfi1, Ttc14, Carmil3, Zfp692, Atp11b, Kmt2b, Kmt2d, Echdc2, Thpo, Safb2, Pabpn1, Nktr, Zgpat, Ttll3, Pnn, Rxrg, Tgfbr3l, Lmtk3, Ciz1, Nbeal2, Myh7b, Bmal2,
Rgl2, Lca5, Crocc, Snapc4, Mapk15, Plch2, Pnisr, Cntrl, Med12, Anks3, Mical2, Celsr3, Kifc2, Mast1, Thra, Nckap5l, Ssh3, Col15a1, Sfswap, Rnf112, Tspoap1, Dennd6b, P3h3, Ints6l, Rsrp1,
Adamts10, Samd11

Down-regulated or lower (34):
- Alas2 (aminolevulinic acid synthase 2, erythroid)
- Ccni (cyclin I)
- Eif3e (eukaryotic translation initiation factor 3, subunit E)
- Lrrc17 (leucine rich repeat containing 17)
- Rpl10 (ribosomal protein L10)
- Rpl13a (ribosomal protein L13A)
- Rpl14 (ribosomal protein L14)
- Rpl18a (ribosomal protein L18A)
- Rpl22l1 (ribosomal protein L22 like 1)
- Rpl23a (ribosomal protein L23A)
- Rpl26 (ribosomal protein L26)
- Rpl31 (ribosomal protein L31)
- Rpl34 (ribosomal protein L34)
- Rpl35 (ribosomal protein L35)
- Rpl35a (ribosomal protein L35A)
- Rpl36a (ribosomal protein L36A)
- Rpl39 (ribosomal protein L39)
- Rpl7 (ribosomal protein L7)
- Rplp0 (ribosomal protein lateral stalk subunit P0)
- Rps11 (ribosomal protein S11)
- Rps14 (ribosomal protein S14)
- Rps16 (ribosomal protein S16)
- Rps17 (ribosomal protein S17)
- Rps18 (ribosomal protein S18)
- Rps19 (ribosomal protein S19)
- Rps2 (ribosomal protein S2)
- Rps20 (ribosomal protein S20)
- Rps27a (ribosomal protein S27A)
- Rps3a1 (ribosomal protein S3A1)
- Rps4x (ribosomal protein S4, X-linked)
- Rps5 (ribosomal protein S5)
- Rps7 (ribosomal protein S7)
- Rpsa (ribosomal protein SA)
- Trpt1 (tRNA phosphotransferase 1)

Study: GSE100217
